Organism: Homo sapiens
Source: Harmonizome dataset Tahoe Therapeutics Tahoe 100M Perturbation Atlas
Set type: drug perturbation
Association: gene-drug perturbation associations by differential expression of gene following drug perturbation
Measurement: gene expression by RNA-seq

Increased expression (100):
SERPINE1, B2M, FNDC3B, POTEF, MT2A, KRT8, PABPC1, ERBIN, CD44, HSP90AB1, HEG1, PTK2, MYH9, EEF2, MT1X, ASAP1, TPM3, MSN, FOSL1, FTH1, TRIO, UACA, UBA6, ATP13A3, AKT3,
KPNA4, SMAD3, KRT7, ANXA5, NAV2, PCBP2, ANKRD33B, SET, HNRNPA1, PTBP3, AXL, PHLDB2, HIVEP2, PLOD2, ECPAS, NUP153, PACS1, SFPQ, SYNE2, POLA1, KRT18, ZNF148, NUCKS1, HSP90AA1, LAMC1,
EIF4G1, HNRNPU, TPM1, STK24, FCHSD2, UBQLN1, ANO6, TXNRD1, CDH2, SIPA1L1, PICALM, PBX3, DDAH1, CTNNB1, NEK7, VEGFA, CCNL1, NUP58, JMJD1C, ATAD2, NCKAP1, PLSCR1, RICTOR, ITGA3, VEGFC,
HMGN2, TBC1D5, UBC, DIAPH1, PPME1, TPD52, PPFIBP1, PHC3, DYNLRB1, TANC2, RASA2, KTN1, CALD1, ATP1A4, SRRM1, CAPRIN1, VMP1, ANXA1, PRRC2A, HSPA8, TNIP1, LMO7, FXR1, NFATC2, BCL2L1

Decreased expression (100):
- FN1 (fibronectin 1)
- HSPA5 (heat shock protein family A (Hsp70) member 5)
- ABI3BP (ABI family member 3 binding protein)
- IGFBP3 (insulin like growth factor binding protein 3)
- HLA-B (major histocompatibility complex, class I, B)
- FTL (ferritin light chain)
- PHACTR1 (phosphatase and actin regulator 1)
- NDRG1 (N-myc downstream regulated 1)
- HSP90B1 (heat shock protein 90 beta family member 1)
- GAPDH (glyceraldehyde-3-phosphate dehydrogenase)
- NALF1 (NALCN channel auxiliary factor 1)
- AHNAK (AHNAK nucleoprotein)
- CANX (calnexin)
- TPT1 (tumor protein, translationally-controlled 1)
- DLG1 (discs large MAGUK scaffold protein 1)
- AKAP12 (A-kinase anchoring protein 12)
- CAVIN1 (caveolae associated protein 1)
- F3 (coagulation factor III, tissue factor)
- PGK1 (phosphoglycerate kinase 1)
- SCD (stearoyl-CoA desaturase)
- PTMA (prothymosin alpha)
- EXT1 (exostosin glycosyltransferase 1)
- VIM (vimentin)
- IGFBP5 (insulin like growth factor binding protein 5)
- PLIN2 (perilipin 2)
- ADARB1 (adenosine deaminase RNA specific B1)
- YWHAB (tyrosine 3-monooxygenase/tryptophan 5-monooxygenase activation protein beta)
- GNB1 (G protein subunit beta 1)
- INTS6 (integrator complex subunit 6)
- SQSTM1 (sequestosome 1)
- ZNF804A (zinc finger protein 804A)
- LOX (lysyl oxidase)
- GNAS (GNAS complex locus)
- LMAN1 (lectin, mannose binding 1)
- PTPRF (protein tyrosine phosphatase receptor type F)
- TMSB10 (thymosin beta 10)
- RPL35A (ribosomal protein L35a)
- CTSD (cathepsin D)
- STK4 (serine/threonine kinase 4)
- MARCKS (myristoylated alanine rich protein kinase C substrate)
- RPLP2 (ribosomal protein lateral stalk subunit P2)
- BZW1 (basic leucine zipper and W2 domains 1)
- FGFR1 (fibroblast growth factor receptor 1)
- ADAMTS6 (ADAM metallopeptidase with thrombospondin type 1 motif 6)
- ANXA2 (annexin A2)
- HLA-A (major histocompatibility complex, class I, A)
- RND3 (Rho family GTPase 3)
- WSB1 (WD repeat and SOCS box containing 1)
- GLIS3 (GLIS family zinc finger 3)
- ERRFI1 (ERBB receptor feedback inhibitor 1)
- SSR3 (signal sequence receptor subunit 3)
- DTNA (dystrobrevin alpha)
- HLA-E (major histocompatibility complex, class I, E)
- RPS8 (ribosomal protein S8)
- RAI14 (retinoic acid induced 14)
- BTG1 (BTG anti-proliferation factor 1)
- HNRNPK (heterogeneous nuclear ribonucleoprotein K)
- ZNF432 (zinc finger protein 432)
- IER3 (immediate early response 3)
- JARID2 (jumonji and AT-rich interaction domain containing 2)
- RPS24 (ribosomal protein S24)
- RABGEF1 (RAB guanine nucleotide exchange factor 1)
- RPL26 (ribosomal protein L26)
- P4HA2 (prolyl 4-hydroxylase subunit alpha 2)
- ASPH (aspartate beta-hydroxylase)
- ENO2 (enolase 2)
- RPS27A (ribosomal protein S27a)
- TUBB (tubulin beta class I)
- SPDYA (speedy/RINGO cell cycle regulator family member A)
- PPFIA1 (PPFI scaffold protein A1)
- ABL2 (ABL proto-oncogene 2, non-receptor tyrosine kinase)
- ZXDC (ZXD family zinc finger C)
- RTN3 (reticulon 3)
- TM4SF1 (transmembrane 4 L six family member 1)
- SOD2 (superoxide dismutase 2)
- ARL6IP1 (ARL6 interacting reticulophagy regulator 1)
- SAMD4A (sterile alpha motif domain containing 4A)
- HLA-C (major histocompatibility complex, class I, C)
- FSTL1 (follistatin like 1)
- RRBP1 (ribosome binding protein 1)
- PPP1R10 (protein phosphatase 1 regulatory subunit 10)
- NPAS3 (neuronal PAS domain protein 3)
- P4HB (prolyl 4-hydroxylase subunit beta)
- SEMA5A (semaphorin 5A)
- CCBE1 (collagen and calcium binding EGF domains 1)
- KDM3A (lysine demethylase 3A)
- DIPK2A (divergent protein kinase domain 2A)
- ARFGEF2 (ARF guanine nucleotide exchange factor 2)
- CD63 (CD63 molecule)
- EIF1 (eukaryotic translation initiation factor 1)
- LOC112694756 (uncharaterized LOC112694756)
- LIMCH1 (LIM and calponin homology domains 1)
- CHD9 (chromodomain helicase DNA binding protein 9)
- HERC4 (HECT and RLD domain containing E3 ubiquitin protein ligase 4)
- GNPDA1 (glucosamine-6-phosphate deaminase 1)
- ADM (adrenomedullin)
- LOXL2 (lysyl oxidase like 2)
- RPL12 (ribosomal protein L12)
- RPS6 (ribosomal protein S6)
- AEBP2 (AE binding protein 2)

Gene set: 4EGI-1_J82
4EGI-1 perturbation in J82 cell line (Tahoe Therapeutics)
